Set: CPC013 VCAP 6H-s1011-10.0
Species: Homo sapiens
Database: Enrichr library LINCS L1000 Chem Pert
Set type: genes differentially expressed after treatment with a drug or compound
Resource: https://clue.io/

Up-regulated or higher (54):
DICER1, ADH5, PTK2B, IGHM, CA12, SLC3A2, NOSIP, MELK, CTF1, CEP97, CBLL1, C11orf71, SGF29, UTP25, CYP2W1, CORO1A, HSPH1, RFPL2, DNAJC9, STX1A, PLXNA1, ATP2A3, SIKE1, RBM15B, SNCA,
CRTC3, RRP8, CHRDL1, SPINK2, DSG2, ARHGAP28, ZNF586, ERLIN1, ACTR1A, LINC00588, GNAQ, OSGIN1, CDK2, AKT3, DTL, DDB2, RSU1, PCNX4, APOE, GNB5, MNAT1, CRY2, NOTCH1, HEXA, NMT1,
TRIM13, CDHR1, GAP43, JUN

Down-regulated or lower (17):
KIF3B, LPCAT4, IFNA14, IFNA16, SMNDC1, FAM234B, L1CAM, DKK3, PRAMEF11, ATOSB, LOX, EPS8L2, DTNB, CBFA2T2, CD24, CADM4, SHTN1
